Organism: Homo sapiens
Source: Enrichr library LINCS L1000 Chem Pert
Set type: genes differentially expressed after treatment with a drug or compound
Resource: https://clue.io/

Up-regulated or higher (65):
- HBP1 (HMG-box transcription factor 1)
- PCCA (propionyl-CoA carboxylase subunit alpha)
- CCN1 (cellular communication network factor 1)
- GLUL (glutamate-ammonia ligase)
- AMIGO2 (adhesion molecule with Ig like domain 2)
- LETMD1 (LETM1 domain containing 1)
- YPEL5 (yippee like 5)
- GSDMB (gasdermin B)
- ATP9A (ATPase phospholipid transporting 9A)
- RB1CC1 (RB1 inducible coiled-coil 1)
- CDK19 (cyclin dependent kinase 19)
- CXCL10 (C-X-C motif chemokine ligand 10)
- RALGDS (ral guanine nucleotide dissociation stimulator)
- SULF1 (sulfatase 1)
- MMP7 (matrix metallopeptidase 7)
- JUN (Jun proto-oncogene, AP-1 transcription factor subunit)
- ANKRD36B (ankyrin repeat domain 36B)
- KCNMA1 (potassium calcium-activated channel subfamily M alpha 1)
- CAMLG (calcium modulating ligand)
- APOD (apolipoprotein D)
- PERP (p53 apoptosis effector related to PMP22)
- TXNIP (thioredoxin interacting protein)
- KLHL24 (kelch like family member 24)
- RIN2 (Ras and Rab interactor 2)
- FBN2 (fibrillin 2)
- MAFB (MAF bZIP transcription factor B)
- MARCKS (myristoylated alanine rich protein kinase C substrate)
- IFI16 (interferon gamma inducible protein 16)
- DNAJC12 (DnaJ heat shock protein family (Hsp40) member C12)
- ERBB2 (erb-b2 receptor tyrosine kinase 2)
- IFITM1 (interferon induced transmembrane protein 1)
- HNMT (histamine N-methyltransferase)
- MYC (MYC proto-oncogene, bHLH transcription factor)
- H3C10 (H3 clustered histone 10)
- GBP2 (guanylate binding protein 2)
- NOP53 (NOP53 ribosome biogenesis factor)
- NEAT1 (nuclear paraspeckle assembly transcript 1)
- GATA3 (GATA binding protein 3)
- CTDSP2 (CTD small phosphatase 2)
- ST6GALNAC2 (ST6 N-acetylgalactosaminide alpha-2,6-sialyltransferase 2)
- PIK3IP1 (phosphoinositide-3-kinase interacting protein 1)
- H2AC6 (H2A clustered histone 6)
- ERBB3 (erb-b2 receptor tyrosine kinase 3)
- H2AC25 (H2A clustered histone 25)
- SPATA20 (spermatogenesis associated 20)
- PDGFD (platelet derived growth factor D)
- NBR1 (NBR1 autophagy cargo receptor)
- MTSS1 (MTSS I-BAR domain containing 1)
- CCNG2 (cyclin G2)
- SYF2 (SYF2 pre-mRNA splicing factor)
- TSC22D3 (TSC22 domain family member 3)
- PNRC1 (proline rich nuclear receptor coactivator 1)
- WDR45 (WD repeat domain 45)
- ZNF91 (zinc finger protein 91)
- FOXO4 (forkhead box O4)
- SAT1 (spermidine/spermine N1-acetyltransferase 1)
- CD59 (CD59 molecule (CD59 blood group))
- MT1X (metallothionein 1X)
- ANXA1 (annexin A1)
- SNHG32 (small nucleolar RNA host gene 32)
- NRIP1 (nuclear receptor interacting protein 1)
- CDK5RAP3 (CDK5 regulatory subunit associated protein 3)
- GPNMB (glycoprotein nmb)
- H2BC5 (H2B clustered histone 5)
- ARHGAP29 (Rho GTPase activating protein 29)

Down-regulated or lower (42):
CDK2, GLRX2, PNP, SRM, ENO1, PKM, CDK2AP1, ACOT7, ODC1, GPM6B, MCM10, SLPI, ATAD2, PPIF, PHGDH, MELK, RRM2, GINS1, GINS2, ACLY, PGC, ICMT, TUBA4A, MYBL2, EBP,
SMC1A, LTF, DTL, ZDHHC6, P4HB, FEN1, TUBG1, GLIPR1, RFC2, LAPTM4B, USP13, POLE2, HSPA8, CDC6, CDC25A, TFRC, CALM1

Gene set: LJP006 MCF7 24H-QL-X-138-3.33
